Organism: Homo sapiens
Source: Enrichr library RNAseq Automatic GEO Signatures Human
Set type: genes differentially expressed between conditions of a GEO RNA-seq study

Up-regulated or higher (250):
BTAF1, KDM4C, BPGM, ATF5, TRAK2, FTH1, SLFN14, ARL4A, RORA, TXNIP, BLVRB, SLC25A37, BACH1, RSRP1, CEBPB, GADD45A, PFKM, TFRC, APOC1, ATP5IF1, STRADB, FOXO3, STRN3, UROS, MYO18B,
SLC3A2, AGPAT4, SLC4A1, IRF1, SLC25A39, ERMAP, MGST3, GTPBP2, PGD, TLN2, MOB1B, GAB1, MARCHF3, ZC3H6, NATD1, SLC6A19, ZUP1, SLC7A11, CPEB4, ASNS, ATF4, ASS1, TPRG1L, FZD5, STC2,
CAT, PPT2, CAPRIN2, HES6, CLCN4, SOX6, PPP1R15B, PICALM, ASAH1, CLIC4, TANGO2, GYPA, INSIG1, RCOR1, LMO3, RAB27A, SPTA1, USP15, MPP1, GRAP2, SEL1L3, MID1IP1, MOSPD1, ARG2, YPEL5,
SNCA, SELENOP, HAGH, ROGDI, GYPE, WNK1, ITGB1, THEMIS2, DNAJA4, GABPB2, TAL1, ASAP1, ACSBG1, HECTD4, AHSP, PRDX2, DDIT4, SLC2A1, GYPB, FBXW7, RAB8B, SMG1P3, XBP1, PSAT1, PKD1P6,
TLCD4, PCGF5, FAM20B, REXO2, KEL, CMAS, GCAT, XK, TAF1, PKD1, GYPC, NFE2, AP000769.1, TMOD1, KDM6A, SYNE3, NUDT4B, ARG1, TCP11L2, BMPR2, TMEM14C, FRYL, RCL1, MIMS2, PAQR9,
WRN, KDM7A, DCAF11, DENND4A, FECH, TRIM10, KLF9, ZCCHC8, OPTN, NCOA7, SCPEP1, ZNF451, SMG1P4, WARS1, MYLIP, GLRX5, GFOD1, HMBS, UBAC1, NUDT4, MYL4, AARS1, RGS10, GPCPD1, H2AC25,
ST6GALNAC1, MBNL2, LBH, PLIN2, PCNT, CD36, ATP2B4, MPC2, MKNK2, RAB6B, HPS4, SNX22, KAT2B, LPCAT3, CLK3, CALCOCO2, VEGFA, RBM38, HERC2P2, SLC30A1, SMIM5, EHBP1L1, IER5, ALAS2, ART4,
LTBP1, ERFE, NARF, SELENBP1, CTH, LDLR, FHDC1, NMU, MOCOS, GDF15, NCEH1, RGCC, OSBP2, SLC11A2, TRIB3, INSR, PPP1R15A, ATG2B, TBC1D22B, CHD2, FUT1, SCD, NUDT4P2, MAP1LC3B, CEBPG,
PITX1, MXI1, CCNDBP1, TMEM120B, GFPT1, KCNN4, JAK2, SGK1, DST, SLC16A9, CDKN2B, ATG4A, FBXO30, KLF3, LGR4, CA8, IL6ST, TUBB2A, ABCC5, RAB3IP, RNF213, EPB42, DUSP1, RPS6KL1, KLF10,
CCND2, COX7A2L, RIPOR3, RABGAP1L, DDI2, CLCN3, CYBRD1, ATF3, HEMGN, PTPRJ, UGCG, DNHD1, H1-0, MLLT3, ACSL1, EZH1, TCEA1, CCNE1, AQP1, GADD45B, IARS1, CPOX, ABHD5, CHAC1, NPIPA1

Down-regulated or lower (250):
ACAP2, ACOT9, ACP3, ACTG1, ADI1, AHNAK, AHNAK2, AIG1, AK4, ALS2, ANKIB1, ANKRD33B, ANKRD50, ANO6, ANXA2, ANXA5, ANXA6, AP1S1, APBB1IP, APPL1, ARFGEF1, ARHGDIB, ARHGEF6, ARMCX1, ARPC1B,
ARPC2, ARPC5, ASB13, ATP5F1A, B3GNT5, BCKDHB, BCR, BNIP3L, BRI3BP, BST2, C12orf75, C1QBP, CALM1, CBFB, CD47, CD63, CDCA7, CDH6, CDK15, CELF2, CERS6, CHD1L, CLIC1, CMPK2, CPNE3,
CREB3L2, CRIM1, CRYZ, CSF2RB, CTNNBL1, CTSS, CYRIA, CYRIB, DAPK1, DBI, DCAF13, DIS3L, DIXDC1, DOCK10, DOCK11, DOCK2, DOCK9, DPY19L1, DPY19L2, DYNC2H1, ELMO1, EMILIN2, ENO1, ENPP3, ERO1A,
ESRRG, EXOC6B, FABP5, FBN1, FER, FES, FLNA, FNIP2, FUCA2, FZD3, FZD6, GALM, GALNT1, GCNT1, GDAP1, GLO1, GLUD1, GM2A, GNAI2, GNPNAT1, GPD1L, GPR85, GRAMD4, GRK3, GSTM3,
HACD2, HACD3, HPGD, HSD17B4, HSPA8, HSPH1, IARS2, IKZF2, IMPACT, INTS13, IQGAP1, IQGAP2, IRAK3, IRF6, ITPR2, JAG1, KIF13A, KIT, LAMC1, LAPTM4B, LAPTM5, LCP1, LDHA, LDHB, LGALS1,
LIPA, LITAF, LPCAT2, LPGAT1, LRRC8C, LYN, MACF1, MAGI1, MALT1, MAN1C1, MAP3K1, MAP7D3, MBD2, MCUB, ME2, MGAT5, MGST1, MGST2, MIF, MIPEP, MRPL16, MTCL2, MTDH, NBL1, NDC1,
NEFH, NF1, NMT2, NOTCH2, NSMAF, NUDT5, OXCT1, PALM2AKAP2, PDP1, PEBP1, PEG3, PGK1, PHACTR1, PIK3AP1, PKM, PLEC, PLEK2, PM20D2, POGK, POP1, PPA1, PPM1H, PRDX1, PREX1, PRKCB,
PRKCQ, PRPS2, PRXL2A, PRXL2C, PTDSS1, PTGR3, PTPN6, PYGL, RALB, RALBP1, RALGAPA2, RCSD1, RHEX, RMDN1, RNF130, RP11-382A20.3, RRBP1, RYR3, S100A10, S100A4, SAMD5, SAMSN1, SCN2A, SEC23A, SEPTIN11,
SEPTIN8, SHLD2, SIGLEC6, SIPA1L1, SKP2, SLC16A1, SLC25A32, SLC25A43, SLC27A2, SLC39A10, SLC4A7, SLC9A7, SMAD5, SMIM43, SMS, SMYD2, SNRPD1, SOAT1, SOCS2, SOCS6, STAP1, STON2, STS, STT3A, STX3,
SYCP2L, TBC1D1, TBC1D4, TCF4, TCP1, THUMPD1, TM7SF3, TMEM123, TMSB10, TNFRSF19, TOP2B, TP53BP1, TPD52, TPM4, TPST2, TRIM6, TWSG1, TYW3, VAV3, VDAC1, VIM, VWA5A, YWHAZ, ZDHHC20, ZNF521

Set: Mbd2-Nurd Mbd3-Nurd Level Hbf GSE121992 3
Study: GSE121992
